Organism: Homo sapiens
Source: CM4AI KOLF21J CRISPRi Gene Perturbation Atlas, Harmonizome

Up-regulated genes (404):
DCUN1D4, P2RX3, ERAP2, MPPED1, CRABP2, NPIPB9, SIX6, CLEC16A, PITX2, BBLN, LGR5, EPHA4, HTR6, ACYP2, GOLGA6L4, CNTNAP4, FOXC1, MYO9B, H2BC11, TBX10, ABCB9, GJB5, IKZF2, CFAP141, ADAMTS17,
C3orf38, BORA, QPRT, SAMD11, GLIS3, MAPK8, SLC6A1, TMEM255A, EFNA5, ZIC1, HES2, FCN3, DPP10, HSPA1L, OLAH, ZDHHC3, SHISA2, TMPRSS4, ATF6, CERS3, VWA3A, MAML2, RAD9B, GNLY, ENHO,
HIPK1, SLC22A14, PEMT, NEUROG2, OVGP1, MECOM, PCDHA1, TSNAXIP1, H2BC17, HYAL4, FGF8, ZNF789, ATOH1, PRH2, JHY, TP53AIP1, RSPH1, HSPA1B, PAMR1, ATP2B1, FOXG1, PCDHB14, HOOK2, ZFP36L1, TAS2R5,
MIMS1, MMAB, ZNF548, SIX1, FLT3, KLHL35, SERPINE3, B4GALNT1, MTMR3, LRP2, S100A14, SLC22A11, GLI3, LHX2, ATRNL1, CPLX4, GABRG3, PGS1, ERH, GPR4, RAMACL, USP50, ADPRHL1, CCDC87, H2BC14,
CPE, TBX3, PIGL, SDCCAG8, MCHR1, PNLIPRP2, CYP4Z1, OSTN, DIPK2A, GDF7, MAPK10, ALDH16A1, MRPS12, PEDS1, P4HA3, TAF1B, KLB, GBX1, SCAMP3, CAMK2D, DCST1, PLEKHM3, NME5, ZNF503, SMIM31,
DLX6, CEP112, YJU2B, ZBED5, PTPRM, FBXW2, H3C14, SCAF1, FAM186A, NR2F2, SAXO5, RASA4, PECAM1, IRAG2, CHCT1, PDE12, SLX1A, KCNN4, LSMEM1, CCNYL1, FRZB, RETN, ANKRD42, NTN5, WDR97,
CALHM1, CHRD, RSPO3, LIN7C, NKIRAS2, GREB1L, IGFBP5, SV2C, MOB1A, BEAN1, DLX5, PAX3, SYNGR1, TCTN1, AWAT1, SLC25A28, STAT5B, GNGT2, LEP, CD8B2, PAX2, GOLGA8K, CLEC5A, IL1RAPL1, ZNF99,
ADAM20, SLITRK6, HES3, PURA, KRTAP5-7, ST6GALNAC4, AQP7, FLRT3, TRIM38, SLAMF6, CBX7, CARD14, SCNN1D, FOXJ1, SLC7A11, CCDC121, CHD5, MAP2, DLK1, TMTC3, TRAPPC2, DHX57, PAX7, PAFAH2, RAB39A,
SLC9C2, COX8C, POU2F3, PHGR1, FGF17, APOA1, ABCA13, TEX19, PDE6C, CHRND, CCDC22, NAV3, HIVEP3, EPHA5, IL22RA1, PTMS, SMC4, SPSB1, SYT15, ATP6V1H, OR5H2, CALML6, RERG, PLB1, GHR,
ZNF404, FLRT1, SPINK14, SLC22A13, TTLL8, NPFFR1, ZIC4, TP53I11, CFAP126, TMEM59, MXD3, GAGE10, SLC25A3, A1CF, B3GNT8, PRTG, TAS2R19, CD38, MPPED2, CCDC183, TCAP, TNFRSF19, S100A4, SACK1A, ZNF256,
PMS2, MEIS2, BTBD19, C1QL2, DNAJC18, PLCXD3, CD101, CYTH2, GBA1, CLGN, GHRHR, MTCL2, AGER, CNTFR, EPHA7, LRRC58, GPC3, ZBED6, PTPDC1, SPINK13, DAPL1, LGI1, MAML3, CDH10, SCUBE3,
IL10RB, MUC15, SMIM43, RNF227, PAX5, CLEC20A, ERFL, ARL4C, OLIG1, SH2B2, HPSE2, KCNF1, FXYD3, GRIN1, DCAF10, SLC5A9, KIF26B, NR2F1, LIX1, TMEM151A, ADGRE3, NTF4, PIAS1, CYP2D6, TULP2,
CLIC5, EPX, ALDH1L1, TSKS, RASA4B, ITGA11, BAHCC1, UFM1, CXCR4, RGL4, GPR149, TMEM269, AKR1B15, BMP5, RAX, ZBTB2, SP8, HLA-DPA1, SGCE, FEZF2, RASSF5, RLN2, ETV7, GHDC, SCUBE1,
GLB1L2, BPNT2, PAX6, SECISBP2L, HAMP, PRSS38, ACTG2, ADGRG1, TEAD2, SLC5A5, IMPG2, SPRR2F, C3orf22, PXDC1, GARIN5A, VWA7, RPL21, MLIP, SMIM8, UBA1, SELENON, GARIN1A, CRYGA, IGFBP6, VSX2,
C1orf167, HCN1, SLC12A2, CYP26C1, DIPK1C, AKR1C2, DEFB134, MAGEB17, HLX, KCNJ4, PRICKLE4, ZNF672, PALLD, WAPL, EDN1, SGPP2, FBN2, SUFU, NEBL, SERINC5, TNC, CDH17, POU2AF1, DKK4, CYP1A1,
SYTL5, DACH1, CACNG3, APLP1, CDH6, INCA1, SQOR, CEP295NL, TMEM119, ZBTB42, PIK3C3, LMAN1, SIX3, ERP27, RING1, FUNDC2, EMX2, SDSL, PRSS21, BLOC1S6, DMRTA2, TMPRSS13, SPAM1, CTSF, GET4,
FYN, LOC124906892, APOBEC3H, TAC4

Silenced gene: MARVELD1
